PSH-013
Homo sapiens, Enrichr library LINCS L1000 Chem Pert Consensus Sigs

Set type: genes differentially expressed after treatment with a drug or compound
Resource: https://maayanlab.cloud/sigcom-lincs/#/Download

Up-regulated or higher (242):
EMX2 MMP2 SCARB2 ADA2 PLD3 FARP1 DSG2 FLNB REXO2 HIRA HSPG2 SHMT2 NADK KIF1B ABCA2 BCAM ARID1A RDH11 ITGA7 MMP7 MYL6B RBCK1 PAM TLN1 S100A8
EHD2 DPP4 SOX9 ERP29 LPCAT4 SOX11 HOOK2 CHI3L1 ALDH1B1 P4HB FSD1 PFKM ANAPC2 CCNL2 LEF1 FUCA1 STK39 ABCC1 TES SOCS1 UNC50 PLXND1 IFI30 SORBS2 NBEA
LPIN1 CDC34 MTCL1 CHPF TPP1 HBD CA12 ATP2A3 TNFRSF11B TRIB3 ACSL1 DHCR24 SYT1 ARHGEF3 KRT18 CYB5A TCTA INPP4A TBL1XR1 ELP1 CASP7 CNPY3 DBP CLDN3 NUCB1
CLIP3 TLE1 CRIP2 NCAPD2 EFR3A ALB TBC1D9 PDGFC BCAP31 OS9 FASN CLIC3 DCAF10 EIF2AK1 SNRNP200 LRP5 STIP1 CXCL9 BSG COBLL1 PEG10 SCD5 ZBTB18 RHOB PSAT1
RNF41 PKP4 ST6GAL1 CDC42EP3 PYGB GUSB PPL ANXA4 CALM3 G6PD MN1 RRBP1 LMO3 CADM1 RBM47 NUDT4 APLP2 MRPL40 TRIM13 OPHN1 PSAP CPB1 TBL1X VOPP1 PREPL
LRBA ENO2 MYOF CLCN3 CLSTN1 CYP2E1 GANAB OGT HYOU1 APMAP PRUNE2 KCNN4 PTPN3 ALDH1A1 MGAT4B FXYD2 CAMK2N1 RRS1 TNFAIP2 SURF1 DHCR7 RAD23B ITGA6 NIT1 PRPF4
CD40 SLC38A1 SLC7A8 PCP4 PMM2 STC2 CD46 SRRM2 PGD NPY CD9 BCL2L1 ELANE GMCL1 GTF2I SULF1 TPD52L1 TMSB15A NNMT AP3D1 SEZ6L2 AUTS2 ST3GAL5 ACP2 DNAJA3
PRKCSH FOCAD CAPG ST18 ABCC4 SH3BP4 NUPR1 ATP8A1 CEMIP SIRT3 PAFAH1B1 TM4SF1 IDO1 CALCOCO1 LOX TSC22D1 AKR1C3 BSPRY PAN2 SDC4 AKR1C2 CST3 RAB13 CA2 QPCT
CTNND1 PKD2 IRS2 TNFSF13 IPO13 ERBB4 TARP RAB29 EXT1 HOXA10 MAVS ADCY9 RNF130 TGFB1 LYZ MS4A3 ZDHHC4 NSD2 ASNS STARD7 PSMF1 NEO1 LY6E ABL1 LDOC1
VAMP3 CFB HMG20B EIF4G3 TNFRSF21 SC5D SCD ESYT1 IDH2 GRN PPP1R3C IGFBP5 CD8A CHMP4A MNDA INTS1 ATG101

Down-regulated or lower (248):
ABCA5, ABCA8, ABCG2, ACTA2, ACTG2, ADH1B, AK4, AKR1B10, ALDH1A2, ALDH1A3, ALDH5A1, ANK2, ANO1, ANXA1, ANXA10, ANXA3, APOD, ARHGDIB, ARHGEF40, ARHGEF6, ATF3, ATP8B1, ATP8B4, AZIN1, BAZ1A,
BMP5, BPHL, BTG2, BTG3, C7, CBFB, CBR3, CCN2, CD59, CD81, CDH19, CFAP20, CFH, CFI, CHEK2, CHIC2, CHL1, CLEC2B, CLNS1A, CLTB, CNIH4, COL15A1, COL17A1, COL21A1, COL3A1,
COL5A2, COTL1, CPM, CRELD2, CSRP2, CTSK, CXCL12, CXCL14, CXCL8, CYP4B1, CYTIP, DCN, DDX39A, DDX3Y, DENND2A, DIMT1, DNAJB1, DNMT3B, DTNA, ECI2, EDN3, EGR2, EIF1AY, EIF5, ELOC,
ENPEP, EPB41L3, F3, FABP5, FABP7, FAR2, FERMT2, FMO2, FRZB, GABPB1, GALC, GAS1, GATA6, GATM, GGH, GMFG, GPM6B, GPRC5A, HAUS2, HCLS1, HEY1, HIGD1A, HIPK1, HK1, HLA-DPB1,
HLA-DQA1, HMGCS1, HMOX1, HNMT, HNRNPAB, HOPX, HPGD, HPRT1, HSBP1, HSP90AA1, HSPA2, HSPA6, HSPD1, ICAM2, ID3, IER5, IFI16, IFI27, IFITM2, IGF1, IKZF1, IMPA1, INAVA, ITM2A, JMJD1C,
JMJD6, JPT1, JUN, KCNMB4, KDM5D, KLF10, KRT19, KRT81, LAGE3, LAMC2, LEFTY1, LMCD1, LPXN, LSM5, LXN, LYPLA1, MAF, MATN2, MBP, MCAM, MCM5, MCUR1, MGLL, MIA, MMP10,
MNAT1, MPDZ, MT1M, MT1X, MXRA5, MYCBP, MYH11, NDNF, NELL2, NID1, NUP153, OLFML1, PAK1, PBLD, PCOLCE2, PDGFRA, PDZD2, PEG3, PGAM1, PID1, PIP4K2A, PIR, PLAT, PLCE1, PLLP,
PLP1, PODXL, PPIF, PPP2R3C, PTGER4, PTHLH, PTN, PTPRN2, PTPRZ1, QKI, RAP1B, RBM3, RCAN1, RFTN1, RGCC, RGS1, RGS2, RPS4Y1, S100A11, S100B, S100P, SAMSN1, SCGB1A1, SELENOP, SERPINA3,
SERPINA5, SKP1, SLC2A10, SNAI2, SNRK, SOD1, SPARCL1, SPINK1, SRPX, SRPX2, STK10, STK17A, STXBP6, SUB1, SUMO3, SUV39H1, TCF21, TCN1, TENT5A, TERF1, TGFBR3, TMEM100, TMEM176A, TMEM176B, TMEM204,
TMEM255A, TRIP13, TRIP6, TSPAN3, TUBB2A, TUBB2B, TUBB6, TYRP1, UGDH, UPK1B, UPP1, UTP18, VDAC2, VPS35, VRK1, XYLT1, YTHDF1, YTHDF3, YWHAB, ZBTB1, ZBTB10, ZC2HC1A, ZNF721
